Organism: Homo sapiens
Source: Enrichr library LINCS L1000 Chem Pert Consensus Sigs
Set type: genes differentially expressed after treatment with a drug or compound
Resource: https://maayanlab.cloud/sigcom-lincs/#/Download

Up-regulated or higher (249):
LDLR SPINK5 LAP3 SFRP1 APOD FDPS IFI44 SESN1 JADE2 ADD3 S100A9 NTRK2 SPARCL1 TP63 INSIG1 ALDH3A1 DCLK1 PCP4 CCNG1 PLAAT4 MINDY1 PGD DHCR24 TMT1A MX2
CTSK SC5D PIR CAT WFDC2 ELOVL6 RBM47 IFI27 RDH11 PLCB1 HPGD CEACAM5 PUF60 TMEM97 PIK3R3 FGG RAB38 SERPINA1 KRT14 COLEC12 TNFSF10 TTC39A UCP2 HBB SLPI
EPHX1 CHPT1 MPZL2 CFD VSNL1 MTUS1 SMPDL3A TM7SF2 FADS2 LGALS3 GALNT6 PTN RNF128 CDKN1B SCD PIP SCPEP1 FADS1 CYP51A1 AKR1C2 ESR1 NMI SCGB2A2 TACSTD2 HMGCS1
LY6E SELENOP AMACR KRT15 PTGDS TSC22D3 QPRT SERINC5 GPM6B EMP2 C1R TRIM29 PCNA CFB PTPRZ1 ACAT2 MID1IP1 DTX4 IGFBP2 UGT2B28 SERPINF1 KCNJ2 SPDEF LMO3 CYB5A
KRT13 EPS8 DEPTOR MAOA CRABP2 TFAP2C ACSL1 CYP4B1 PLTP AGR2 B4GAT1 C3 TAPBP IDI1 IFIT3 ETV1 GLDC SORD C1S GUSB CTSC ALOX15B DHCR7 SLC34A2 CLCA2
HSD17B7 ERBB3 CALML3 SQLE DEFB1 NME4 LPAR6 FLOT2 SLC39A8 MANSC1 OLFML3 ACVR1B CRYBG1 NQO1 CHI3L1 PERP MSMO1 SPP1 IFIT1 ENPP2 ORAI3 DDIT4 SLCO4C1 CLU FASN
PPL S100A8 DBI TFPI IFIH1 CFI EBP IGFBP4 FCGRT SGK1 CXCL14 CP PSMB8 CA12 IL1R1 TECR SCGB2A1 GNPDA1 MLPH SPRY1 HNMT SCGB1A1 SPRY2 SCGB1D2 GSPT2
TRIM22 AFF1 WDTC1 MX1 LSS LGALS3BP CXADR AKR1C3 TFF3 AQP1 ECH1 RNASE1 NEBL HMGN3 MUC5B C2CD5 IDH1 OXR1 GPX2 STEAP1 A2M EIF1AY ERG28 CTSD VAT1
IFI44L CDH1 HSD17B11 CEBPD MAGED1 AKR1C1 CRYZ SYBU QDPR TCN1 TMX4 GLUL GPNMB TGFBR3 RRAGD KRT5 PLP1 NSDHL AQP3 RGL1 IFITM2 SLC67A1 BCHE CFH ASB9
SCNN1A ARHGEF3 PTP4A3 MREG FDFT1 ALDOC CPA3 NBEA TAP1 DIO1 SELENBP1 ROBO1 IFITM1 PLEKHA5 TRIM2 PDGFRL PIK3C2B TF ACSL3 FXYD3 HMGCR PDZK1 LIPA CHRDL1

Down-regulated or lower (249):
ABCC3, ABCG1, ACOT9, ACTA1, ACTA2, ACTB, ACTC1, ACTN1, ADAM12, ADAM19, ADARB1, ADCY7, ADM, ADRB2, AKR1B1, AKT3, ALDH1A3, AMIGO2, AMOTL2, ANGPTL4, ANXA10, ANXA3, ASNS, ATF3, AXL,
BMP2, BMP6, CADM1, CALD1, CAP1, CAV2, CAVIN1, CCN1, CCN2, CCND1, CD151, CD55, CDA, CDH2, CHAC1, CKAP4, CKM, CLTB, CNN1, COG5, COL11A1, COL2A1, COL4A1, COL4A2, COL4A6,
COL5A1, COL5A2, COL9A2, COMP, COTL1, CREB3L2, CSGALNACT2, CSRP1, CTPS1, CTSZ, CYTH1, DACT1, DHRS2, DKK1, DLC1, DLK1, DLX2, DSE, DSP, DUSP1, DUSP2, EDN1, EFEMP1, EFNB2, EGFR,
EGR2, EGR3, EIF5, EIF5A, ELL2, EMP1, ENC1, EPHA2, EPHB2, EREG, F3, FADS3, FBN1, FERMT2, FGF2, FHL2, FILIP1L, FLNA, FLNB, FOSB, FOSL1, FOXD1, FSTL1, FSTL3, FXYD6,
GADD45A, GADD45B, GATA6, GFPT2, GLIPR1, GLS, GOLT1B, GPRC5A, GRK5, HACD1, HAPLN1, HBEGF, HES1, ID1, ID2, ID3, IER2, IER3, IFRD1, IFRD2, IGFBP3, IL11, IL18, INHBA, INPP4B,
ITGA5, ITGA6, JAG1, JUN, JUNB, KCTD5, KDM3A, KLC1, KLF10, KLF6, KPNA4, KRT18, KRT7, LAMB3, LAMC2, LBH, LIF, LMCD1, LOX, LOXL2, LPXN, MAFF, MEX3D, MICAL2, MICALL1,
MN1, MRTO4, MSX1, MT1M, MYBL1, MYC, MYH3, MYH9, MYL1, MYL9, NLRP2, NPR3, ODC1, P3H2, PALLD, PAWR, PDE4DIP, PDLIM7, PFKP, PHACTR2, PIEZO1, PLA2G2A, PLAGL1, PLAU, PLAUR,
PLEK2, PLK2, PLOD2, PLSCR3, PLXNA2, PMEPA1, PMM2, POLD4, PPP1R13L, PPP1R15A, PRKAG2, PRPS1, PRSS3, RCAN1, REG1A, REG3A, REXO2, RIOK3, RPL10, RPS5, RRAS2, RRP12, SCG5, SDC2, SEMA3C,
SERPINB2, SERPINB5, SERPINB6, SERPINB9, SERPINE1, SERPINE2, SIK1, SLC16A1, SLC39A14, SLC7A5, SLN, SMAD7, SMURF2, SNAI2, SPHK1, SPOCK1, SPTAN1, SPTLC2, SSR3, SST, STAC, STAP1, STK17A, STX1A, TAGLN,
TCP11L1, TES, TGFB1I1, TGFB2, TGFBI, TGM2, THBS1, TKTL1, TNFAIP3, TNFRSF12A, TPM1, TPM2, TREM1, TUBA4A, TUBB2A, TUBB6, TUFT1, UAP1, UPP1, VCAN, VCL, VNN1, YRDC, ZNF266

Set: Saracatinib
